Organism: Homo sapiens
Source: Harmonizome dataset Carcinogenome Chemical Perturbation Carcinogenicity Signatures
Set type: small molecule perturbation
Association: gene-small molecule perturbation associations by differential expression of gene following small molecule perturbation
Measurement: gene expression by L1000 assay

Increased expression (1000):
ABHD4, OXSR1, GLRX, LRP10, LYRM1, WIF1, CHIC2, PSMD2, GOLT1B, HMOX1, SQSTM1, P4HA2, POLD4, AARS1, CTSL, TXNRD1, KCTD5, IGFBP3, IST1, TICAM1, ARMCX3, SCRN1, ARHGEF2, DNAJB2, ALAS1,
MLLT11, DDX10, GFPT1, MCOLN1, RAP1GAP, MTCH1, KEAP1, PNKP, DERL2, KLHL21, KRT34, STX4, EMC3, ZNF586, ATP6V0B, ABCB6, MAP1LC3B, AP1G1, UGDH, DUSP14, TNIP1, AGR2, NCF2, NUCB2, RALA,
TP53BP2, DDA1, TERF2IP, UBQLN2, LSR, PLA2G15, IGF2R, ADGRE5, ARMCX6, CDPF1, FHL2, RAB8B, UFM1, TMEM127, PTGS2, SERPINB8, PDLIM1, CCDC92, FTL, CADM1, CALU, APH1B, RHOC, TMEM59, BNIP3,
ABCG1, STX5, KIF3B, SCAND1, NDEL1, TRIM16, INPP4B, MAFG, PDGFA, GABPB1, TFE3, PGRMC1, RELB, CLDN4, LOC128125814, TRIB1, NUP58, KCNK1, BNIP3L, GCC1, ZDHHC18, DIABLO, H2AC19, CLTC, DLGAP4,
RAB5IF, GORASP2, LARP6, SLC7A11, DRAP1, YIPF1, RIOK3, HSPA5, EHD1, TRAF6, EMC7, WNT5B, TLE3, DNAJC3, TMEM45A, TUFT1, LRRC41, CTSA, PPARD, STXBP2, FICD, CNRIP1, PPP1R11, FNDC3B, ITCH,
PCYT1A, GMEB2, PGPEP1, EIF2AK3, PLOD2, ATF5, RAB11FIP5, PLAUR, H2BC21, ODR4, VPS37C, CYTH2, GABARAPL1, RHOG, DNAJB1, SMIM10L1, DDX42, ZW10, ULBP2, TINF2, FOSL1, MSRA, MSX2, IL23A, SEC62,
ABCC1, ADAP2, FAM32A, TMEM208, CHMP6, PSMB7, P4HA1, WIPI1, RAB9A, ACBD3, CDKN1C, SLC35B1, HIVEP1, SLC2A1, EVA1B, PPP2R5B, TRADD, GABARAP, ARL8B, MVP, ISG15, ARF4, MAP1B, SEC24A, ATP6V0E1,
RRAGA, ORMDL2, TFG, TOM1, OSGIN1, ADAMTS9, VAT1, PCDHGA10, IER2, ZBTB43, PLEKHM2, PPP1R15A, SQOR, CREB5, LOC112694756, MED8, GPC1, RNF114, CAMTA2, ATF6, BCAS4, STC2, LOC114841035, NOP10, BAD,
CLIP4, CHPF2, SEC61B, PFKFB4, ARPC5L, CSF2, INPPL1, RRAGC, COX7A1, TTLL7, SNX11, BPNT2, MANF, DYNC1LI2, NFKBIB, TNFRSF12A, OS9, CANT1, GOSR2, AFF4, NPC1, ARMCX5-GPRASP2, SPTAN1, SKIC2, IRF7,
TJP1, IL3RA, PGCKA1, TNFAIP1, GADD45B, SLC31A2, ARHGEF5, CALCOCO1, PHKA1, TMBIM1, UBXN7, EDN1, CAP1, LMAN2L, GBE1, RNF122, HYOU1, NUPR1, CYP4F11, CASZ1, IP6K1, NECAP2, SAP30BP, SEC13, LTA,
PTHLH, ZBED1, PRAF2, NINJ1, RAB4B, PSEN1, CHRNB1, MARCHF2, WBP1L, ZNF764, NIT1, YJU2B, CYB5R2, ADM, SNAP25, CD55, TRIM8, CRELD1, ATP6V0C, DLG1, TMEM140, TMEM214, CARS1, MCUR1, PSMB6,
PINK1, H2AC6, VPS37B, EEIG1, BSDC1, SPSB1, KDM3A, RTF2, ZNF140, CDR2L, DUSP3, PXDC1, UBAP1, PLSCR3, STAG3, SMG8, PLPP3, ACTN4, LGALS8, CDK5RAP2, STIMATE, SPRING1, PAX8, TBX3, SERPINB7,
SPOCK1, RPN1, GRB2, MYO5A, JMJD6, SEC22B, HIVEP3, PLAAT3, LPAR2, FCGR1A, IL11, MAPK7, VGLL4, ARCN1, EGLN3, CSRNP2, GMIP, PROZ, MSX1, PMAIP1, IGHMBP2, CHMP4B, BCL7B, RND1, CYB5R1,
SPATA2L, ACTR3, GABARAPL2, ARHGEF40, TRIP4, LAMC3, TOLLIP, BRAF, SYNGAP1, HDLBP, VPS11, CERS2, REPS2, RNMT, VPS8, SEC16A, SDF2, IL4R, LOC107985101, RNF11, FCER1G, ZIC1, COPB2, PHEX, IFI27,
ELF4, SENP2, SOX9, ABCF3, BECN1, KRT33A, ARMCX2, RNF25, RBP4, ALOXE3, BMAL2, SMPD1, TRIB3, YIPF2, H1-2, CDC73, MFAP2, AAR2, DAPK3, ZMPSTE24, BHMT2, SLC2A6, CCR1, TOR1B, HPSE,
KDM6B, DDRGK1, KRT9, USP11, ATOSB, SLC39A7, METTL22, RNASE7, GIPC1, CACFD1, GPR137B, BTG1, PIGT, MGLL, PJA2, PARL, TCP11L1, MACO1, FAM110B, UBR4, EMC6, GLTP, DYNC1I2, TNN, RIPOR1,
IL17RB, OCLN, CDSN, TM9SF2, MAPK6, CFP, UBE2H, MYL9, REXO2, RRBP1, CEBPG, TREM1, TNIP2, C6orf89, DUSP8, ZPR1, EFNB2, UNKL, ABLIM3, TUT7, ITGAV, ELMO2, DOK2, PLOD1, LOC127933115,
DENND5A, ATF3, MARCO, PLIN2, DAPP1, TAC4, DENND3, ATP6V1E1, FAM222B, COQ10B, P4HB, NOSIP, SERTAD3, HCAR3, GBA1, SUCO, WSB1, GOLGA4, COL17A1, RUSC2, SLC39A14, MPPED2, ACVR1, NECTIN2, DIO2,
HYI, YIF1A, ATG2A, COX6A1, MUL1, SERINC3, SNIP1, SLC2A10, SLC3A2, FAM114A1, FSTL1, STAM2, ZNF419, KLC1, MAGED2, PLEKHO2, CCDC93, RING1, NOL3, GPATCH2, GPR107, HSPA13, MFAP1, TXNDC15, STAP2,
HOMER3, P2RX4, LITAF, TXLNA, PCDHGB5, KYNU, WDR44, OLFML2B, CLCF1, NAA60, EIF2B2, TPST1, FOSL2, DPYSL4, ASB6, PDXDC1, OSTM1, WHR1, CREB3L4, MALT1, DNAJB9, TGFBI, CMTR1, PRSS22, SMURF1,
GRAMD2B, RABAC1, ANXA5, ABHD8, MMP7, RBKS, MKNK1, DDAH2, RLF, SLC20A2, TEX14, RYBP, KIF16B, GPRC5A, CYP20A1, CUX1, ADGRG3, FEM1C, TNPO1, CCPG1, EPHB3, TYROBP, ABCA1, TMED1, MKLN1,
RAP1B, NENF, MGST3, KIFC3, KRT10, GOLGA1, QSOX1, KLC3, COL9A3, PSMB5, TNFRSF1B, DYNLT3, NHLH1, SNX6, RAB3GAP1, CLIP2, SLC47A1, POMT2, FGR, STK10, UPP1, PPP1R2, ELL, SEPHS2, TIMP2,
ATG4A, ST3GAL1, TMEM40, NRBF2, KDM5A, COBL, NECAP1, FPGS, SFT2D2, VSTM4, SLC35E1, GOLGB1, SH3GL1, GATAD2A, SLC38A1, LCE2B, CDC42EP2, SNW1, NR0B1, RNF13, ISG20, POPDC3, TRIP12, IGFBP1, APOL1,
TSC22D2, GPBP1L1, SCCPDH, CD163, ZNF426, SHC2, P3H1, JUND, SEC61A1, DYNC1H1, HMGCL, STXBP1, OLAH, STIM1, GUK1, ZNF136, PSEN2, ZNF134, CA6, PSMC1, NEFL, AP5Z1, RTN4, TNFRSF1A, SENP5,
ARFGAP1, ZNF14, TSPAN1, CENPT, SLC7A7, FKBP14, DLX5, HSPA6, IL21R, TRIM45, ZNRD2, DMRT1, TM9SF3, MORC4, CLTB, SRPRB, ATP9A, PDCD1LG2, BET1L, EFS, ZNF212, PRR13, ZHX2, TUT1, SEL1L,
BANP, ACAP2, NDRG4, PSPC1, PRDX1, SETX, VPS4A, FLRT1, NQO1, CAPN6, EN1, MAGT1, BRF2, HBEGF, LRIG2, FKBP15, LMO1, RNFT1, HEBP2, RAB32, RNF24, PEX16, MICALL1, ITPRID2, IL17B,
ZNF821, OFD1, KXD1, ATP6V1D, AKR1C1, SAR1A, ZFAND3, GCLM, MORF4L2, GCC2, MPV17L-BMERB1, GON4L, MYO1E, CASP9, TNF, SLC44A1, CDIPT, TNFAIP8L2-SCNM1, WIPI2, BCAS1, FLVCR2, RELA, CHMP2A, EPHX1, ICAM2,
CLSTN2, PENK, PMS2, DHX38, LHFPL2, ATG9A, CHMP2B, FGF20, PEX13, GNA12, PKP1, VSIG10, SKIL, IRF9, ETNK1, ZNF701, SLC16A2, HIGD1A, PPFIA4, NINL, ANKRD44, WSB2, SV2C, LIG4, NRG1,
GPKOW, DENND2A, RNF167, MXRA8, TNFSF12-TNFSF13, MX1, RETN, DRC9, GMPPA, ENTREP1, KIAA0513, SLC12A2, LORICRIN, RALB, ZNF672, MMP15, COPB1, BEGAIN, DAB2, INHBE, BLTP3B, ACKR3, PPP3R1, RPN2, KRT33B,
PHF20L1, SYT17, TAOK1, PAOX, PTPRD, CERS4, C2CD3, UAP1L1, IFT20, FNDC4, MYDGF, ARHGEF18, COL5A1, CCL23, PNKD, PEA15, MOBP, MYNN, FCGR2A, WNT11, TOX4, PHLDA3, USP6NL, PCDHB13, SLC61A1,
MAPK3, LYRM4, AP5S1, PLCD1, DLK1, PDCL, DYNC1I1, MAFF, CRELD2, IGF2BP3, NUCB1, USP9X, LYPD3, C3AR1, CD300A, ATG13, HSPA1B, ZNF222, LOC124907090, UCHL1, IL22RA1, ARID3A, SH2D2A, TCHH, NRCAM,
SAR1B, FGF13, MNMIP1, RRAS, SLC38A7, ATP5F1E, RNF103, EIF4G3, AIF1, FBN2, SPHK1, UBN1, NCBP3, KIF13B, ADAMTS5, HSPB1, TMUB2, NRN1, EIF2B5, KATNIP, TMEM11, PPME1, ACP2, CTSF, LRRC32,
KLHL27, GTPBP2, FURIN, GNAI2, KIAA1614, PBXIP1, DHRS7B, RAPSN, ZFYVE16, SIL1, GCNT1, SHTN1, COPG1, PRSS8, IKBKG, IFRD1, SHC3, CD5, TTPAL, ILK, SDC4, SEC24D, LGI2, GADD45A, CTNS,
MT1M, GRAP2, OVOL1, IL12RB2, ABHD3, RNF10, IRGQ, SDC3, TLR4, B3GALT4, DENND5B, UBTD1, HCK, TBL2, PSMD9, AQP9, SLIT2, OSGIN2, CCND3, MAP7D1, GSK3B, STAU1, YPEL5, ACTR1A, AZU1,
AMOTL2, SGCG, TPST2, OGFOD2, TRPC4AP, SDCBP, MAGED1, KPNA6, MYOD1, PCDHGA9, RASSF2, EFR3B, CST4, CGB8, UGT1A10, PTBP2, SUPT6H, PLA2G4C, ARFGAP3, MYL4, BMP7, SLC30A3, DEFB1, MYH9, FOXO4,
ABCA12, LRCH3, MILR1, GAREM1, NOD2, IL13, HNRNPC, MAN2B1, PTGIR, PANX1, IL32, WRNIP1, AKIRIN1, NFE2L1, CNTN1, SLCO3A1, ZBTB17, NAP1L2, RTL8C, SLC9A5, ALKBH1, EFCAB6, ZNF365, RBBP5, ZBTB40,
PDK3, PGBD5, GPATCH2L, MATN2, RBM42, SPOUT1, ATP1B3, COL9A2, PDGFRA, LOC124906748, H2BC5, ATP7A, IL36G, CAB39, RAB29, ARID5A, TBC1D8B, ATP6V1F, SSTR1, MOGAT1, SOWAHC, GARS1, TALDO1, TNFRSF8, SEMA6A,
POMGNT1, LIN37, JUN, LPIN2, GAD1, PLEKHB2, PTPN21, B4GALNT1, CYTH3, TMEM265, FCGRT, VAMP4, MMP1, RC3H2, OSBPL2, H2BC12, ENTPD1, KCNJ2, CLCN4, EDC3, TPMT, ACADS, DNASE2, ADORA2A, PWWP3A,
CRCT1, SRP14, EMP3, WDR13, COPZ2, CD24, LAMC2, ADAMTS6, DDX19B, PEX19, IL2RA, PPP1R9A, ADAP1, IPPK, LOC124905743, LAMB3, TLE1, AGPAT4, CABYR, GK, TBC1D13, TM9SF1, SOX4, STX18, GMPPB,
EVC, MSTO1, EFNA3, GPATCH3, LAPTM4A, ATXN1, BCL2L2, LSG1, ALDH8A1, WWP2, SLC35F6, MLYCD, ZNF516, MAPKAP1, TP53I3, CYP24A1, IL1A, CUEDC1, MYL6, PLEC, DAD1, ZNF232, MYD88, SMG9, IGF2

Decreased expression (1000):
PCNA DCK CDC20 PSRC1 UBE2C CCNB2 FABP5 MYC MSMO1 RUVBL1 AURKB CDK1 PLK1 CDC25B DNTTIP2 STMN1 TIMM9 NCAPD2 BZW2 MAD2L1 KIF20A HADH MCM3 RPIA CDK4
IARS2 HDAC2 SGK1 C1QBP NIPSNAP1 TOP2A PSMG1 NSDHL KIF11 CDC45 FDFT1 MTFR1 SNRPA HMGCS1 CCNB1 NCAPH HMMR CD320 PDSS1 TARBP1 DDIT4 B4GAT1 BIRC5 DLGAP5 PAFAH1B3
CETN3 SLC37A4 TRIP13 PSIP1 CCNA2 NUP85 CENPA SESN1 SLC35F2 TP53 UBR7 VRK1 INSIG1 HMGB2 PBK NCAPD3 DNAAF2 EZH2 ACOD1 ISOC1 TRAP1 EBNA1BP2 OIP5 SUV39H1 FKBP5
GPD1L IDI1 MCM6 ALDOC DUT COQ3 THAP11 FBXO5 CDCA3 TACC3 HNRNPF LMNB1 NUSAP1 CDC7 NDC80 SOAT2 RACGAP1 RPA3 LBR ASPM TROAP DSCC1 GMNN GRSF1 MCM10
CDT1 CCNF MTERF3 RRM2 NEIL3 PCF11 PAXIP1 HMGN4 MMS19 IMPDH2 KIF4A FBXL4 AURKA NUP93 DDB2 NIPSNAP2 TSPAN4 ITGB3BP PYGL ATP5F1A HMG20B MPHOSPH9 MSH2 PARPBP FANCI
WDR3 HMGCR NOLC1 DNMT1 CCNG1 AUNIP GET1 MIS18A CISD1 PUS1 YEATS4 ZWINT LRIG1 SLC6A15 RFC3 NOP16 OSGEPL1 NUP37 MELK CDKN3 KLHDC2 C2CD5 PTTG1 MRPL16 WASF1
ORC3 KYAT3 CBR4 PMS1 CYP51A1 CDCA8 NUP133 RSU1 SNRPD3 NEK2 GALNT14 KIF23 DEPDC1 TPX2 PSME1 NLRP4 CRTAP REV1 CHEK2 NCAPG2 TMPO NSMCE4A POLE2 MCM7 POLD1
CKAP2 NFYB GPHN BCS1L CRYZ SLC29A2 MCM5 YKT6 H2AZ1 SIGMAR1 LSM6 KIF18B TCOF1 DHFR TFDP1 YME1L1 KAT2A ASF1B RNPEP BRCA1 CABIN1 SH3D19 SLC25A10 MRPL12 GINS2
MEN1 CCDC51 TUBG1 CYCS AGL HNRNPA2B1 SDHAF3 UQCR10 AAAS NUP54 GALE CHAF1A PAICS PARP2 NUP107 ARMC1 INTS14 TASOR DKC1 DDX50 LTA4H UCHL5 DNPH1 NUP205 DARS2
FEN1 ACY1 PFKM PCCB CEP55 ZNF692 MED24 ASB13 LSM2 MYBL2 NARS2 SKA1 CCP110 COX16 PA2G4 TSC22D3 PRC1 CAND1 MDC1 CBX3 PRKX SNRPE NTHL1 AKR7A2 PRCP
PCLAF SMC4 UXT THEM6 IMMT COASY ABCE1 DUS1L MTPAP ERCC6L DPYD SNUPN PPM1G CS TMEM33 GAR1 RRS1 CAPN15 NDC1 CKMT1A GLOD4 FASN POLR3K ADSL ANAPC1
PER1 GGCT APEH NASP PPIH HACD3 HMGB3 SLC30A9 PRKDC FBL ATP5F1C TMEM187 MYCBP BRIX1 POLR2F HNRNPD IMPACT FAT2 SSRP1 LIAS CKS1B TSPAN6 MKI67 MCM4 PPRC1
TAF5 TMEM14A LRPPRC ANKRD26 GINS1 KIF15 SQLE ENOPH1 GART XPO1 LOXL1 MRPL3 CYP2R1 TMEM97 INTS8 MRPS16 TRMT5 SPDL1 TMA16 KIF14 MIS18BP1 TWNK ZNF862 SDHB TXNRD3
FAM216A NDUFA7 GTPBP3 EAPP HSPA14 SLBP NME4 DHRS11 KIAA0586 PARP1 CPT1B CDC25C PPA2 TFAM NDUFA10 TTK PEX7 DEAF1 PPP1CC PCYOX1L APOLD1 PCMT1 HYAL2 APPL1 NCAPG
BUB1B MPHOSPH10 SPC25 ARHGAP19 IFRD2 TK1 TNFRSF6B SPRY2 SCD CUEDC2 MDH1 TBP ALG6 MRS2 DFFB MATK EXOSC8 NPM3 MDFIC ECD TOMM6 DBF4 COG2 HMG20A ELAVL1
NUDT6 PIBF1 PGAP2 SLC2A4RG LAMB1 PCDHB11 PARG ALDH7A1 CPOX NETO2 HAUS4 ZDHHC6 HAUS7 ACYP1 LAS1L CHEK1 UBE2G2 DNM1L DPH5 NUP43 MTHFD1 RBL2 GTSE1 PTCD3 HSPD1
TYMS ASCC3 PRMT3 RSAD1 DET1 TRIM22 CENPM MAT2B PSMB8 WDR12 RIDA RAD54B RBMX ABCD3 TOMM22 CDC6 INCENP DLAT ZNF248 S100A8 IPO7 CETN2 STOML2 TTC27 TFB2M
EOGT HEATR3 FOXM1 NDUFAF4 ORC6 PUM2 HSD17B11 HMGN1 FKBP3 POLM TMX1 ISYNA1 TRMT11 RRP1B MCMBP TMEM177 XPC HNRNPA3 HJURP RNF130 CBY1 FASTKD3 ZNF260 ACLY USP19
WDR37 RLIG1 RAD54L PRKD3 RRM1 SRSF7 ZFAND1 MREG SLC25A46 XRCC6 MTA2 NAT10 LOC128966570 TRMT61B NME1 HNRNPDL PRPF4 KIFC1 ENTREP3 KDM1A DHCR7 ZNF33B NAA10 WASF3 SLC39A4
SREBF2 SINHCAF G3BP1 TUBGCP3 MAP3K5 SPAG5 ANP32A SRSF2 WDR43 DTYMK UBE3C SNU13 PAK1IP1 EXO1 CASP8AP2 GTF2A2 ENOSF1 TIMM23 TNS2 PCNT SMARCD3 KIF18A MCCC2 PIMREG RAD51AP1
PSPH NOC2L NDUFB6 APEX1 TBC1D8 BTN3A2 SSBP1 COA1 SNRNP25 KIF22 CCNI BPIFA1 APIP SERPINF1 DNAAF5 EXOC1 THOC1 LARS1 CENPU RPUSD2 FANCF LETMD1 OXLD1 PSMB9 SLC27A5
S100PBP POLA2 SPG21 SMC6 ZMYM3 BACE2 TUBGCP4 FUS ADAMTS3 VBP1 RUSC1 EML3 ZDHHC11B ADAM15 FUZ MSH5 OXA1L EEF2KMT CPNE3 SF3B3 MAT2A SDHD PALB2 FJX1 COQ2
GATB RYK SPARC DONSON KIF20B LGALS3BP UBR5 ALOX15 CCT7 CEP83 ROBO4 SNRPD2 PODXL2 MFF CEL MRPL42 LARP4B SMARCC1 GAA PDCD2 STUB1 CD58 PIGF SLC35E2B FZD4
UCKL1 RFX7 BDH1 APOBEC3C ANKRD17 NHP2 ZWILCH EVL SRRM1 PRCC BTN3A1 CSK POLD2 LSM5 CLN6 RAPGEFL1 GPSM2 DHX15 CDC25A AP5M1 CD46 COPS7B SRD5A1 RUVBL2 EIF3D
PGAM2 ZBTB16 RRP9 P2RX5 MAGEA2B THYN1 SEC23IP SMYD5 FKTN SCGB1D1 DDX39B CCDC169-SOHLH2 GEMIN2 CA9 RFC2 ANXA2 UBA5 PABPC4 COX15 G6PC3 PNN TRIM56 CHORDC1 NISCH HIRIP3
RASA4 CCT2 TAF15 QRSL1 PRELID3B FANCG ERAP2 SEPTIN7 RFC4 ARHGAP15 MRFAP1L1 HSD17B1 ADISSP CENPN ZNF280D SMARCB1 SEPHS1 SETMAR PCMTD2 PIK3R3 FNBP1L GRAMD4 IVNS1ABP BTBD2 LSM4
MPZL1 QARS1 RHOT1 AZIN1 EXOSC5 LUM BORA AMT MRPS27 SETD6 CSE1L MRPS18B PLN EMC2 MLANA AP1B1 PDHB ZNF74 DTX4 HNRNPR SUCLG2 TSEN2 EGR1 KCTD3 SMIM8
ENTR1 TMEM267 NUDT21 EGFR FHL5 SUV39H2 SMARCD2 EML4 HMGN2 ACOT7 H2AJ ZNF318 TIMM8A TIPIN DZIP1 IARS1 AIDA POLR1D GDNF BAHCC1 SYPL1 DDX11 DNM1 EIF4EBP1 BRCC3
AGK DTL IPO5 RXYLT1 VPS26C APOO B4GALT6 FBXO17 SLC5A6 SF3A3 ANP32E ROBO3 ARHGAP11A GAMT MACROD1 IPO4 RMI1 FOSB SMC1A LAPTM4B THAP12 WDR18 ACSL5 UROS PLK4
ATAD2 NOAZFP TRAPPC4 TMEM70 TTC13 CDC40 ASPHD1 BNC2 DNAJC9 STK25 DHTKD1 OAT PEX6 SHCBP1 TBC1D16 TRAPPC13 RANBP1 RAN MINPP1 PTGER2 FZD6 DDX46 DNA2 TMEM243 E2F8
ATXN10 SCG2 ITGAE NT5DC3 REG3A ELP4 CLNS1A ADGRG6 CPSF6 PYDC1 MYBL1 NSD2 NNT SUZ12 SAPCD1 PUS7 METTL3 EXOSC10 KPNA2 CPAMD8 SKIC8 PAGR1 ICMT BCKDHB LOC128966622
CD1C FAR2 UBAC1 SPRY1 IL36A RIOX1 RPL26L1 RPRD1A ITGA7 CENPF PFAS RALGDS UNG PTPN3 CA3 HOXA5 MTX2 HMGA2 JAG2 MTRR TP53RK CLPX GALNT12 BUB1 DEPTOR
ACOT2 BLMH GLB1L2 ASCC2 HNRNPM EIF4E MTO1 SDAD1 TEDC2 KCNA3 CYTL1 THNSL1 MOCS3 LRRC40 ETV4 TMEM186 HLTF RBM8A SRSF3 NUFIP1 TRIM14 AGPAT1 PDK4 ICAM3 SIRT5
MRPL23 TCAP LSM8 NMRK2 SARS2 RAD21 TM2D3 NDUFS7 SUN2 CALCB LINC02762 HMGB1 CEP57 NELFCD AP3M2 NDUFS2 TDP1 PIGN CASP1 MSMB COG7 PPA1 RLIM CCNC EHMT2
MTIF2 TMEM80 P3H4 FXN MTAP IL7 TCTN1 TRMT13 TTC19 CAMK2G IL33 ZNF83 ZMYM1 CAVIN2 TRIM28 ADD3 MAK16 GTF2I FABP6 DCXR MRPL11 ATP5PB CEACAM5 GINS3 NAA15
RNPS1 THOP1 ATP5F1D RUNDC3B GCA MYH2 SVEP1 LACTB2 MAP3K6 ZBTB25 MTHFD2 PLP1 HPRT1 LYL1 MRTO4 NPDC1 NLK CCT6A WAC PYGM MRPL4 CHRNA5 RFXAP TSFM RAP1A
NUP42 ANKRD28 RNASE6 FLOT2 LSM12 CIAO1 GEMIN4 RPL39L WEE1 EEF1E1 TRIB2 GLUL UBA3 STEAP3 NKRF CCDC25 TRMT1L EIF3M BLM MRPS34 CDK2 FERMT1 SLC1A3 RAB26 NSUN5
FBXO3 LARP7 RNASEH2B BCR KIN CDH10 GCAT EIF3E ICE2 TFB1M PTGDS ESD RFWD3 TMEM231 ACSL3 NUP210 PPIC PDCL3 PSAT1 AKT3 TAF4B SLC25A22 LRRC37A3 CENPE SNRPF
TMEM50A SEPTIN11 HOXA2 TAFAZZIN RWDD3 HNRNPUL2 ZC3H4 TMEM209 POLA1 MGST2 CKS2 MAP3K12 TAF4 COX11 RFC5 TATDN2 LPCAT4 RAB3A CR2 ZMYND11 FASTKD4 UBE2D1 OVGP1 CENPC MCRS1
ARRB1 ACTR6 SDR39U1 PRR14L GDI2 SPTSSA ELSPBP1 RNF138 TDRD12 CLASRP DCAF16 CUL1 AUH DEK CYP4B1 RIOX2 TGFBR2 ADH5 SLC10A2 PSMA2 MAZ CCHCR1 FRG1 DCAF6 GNG4

Set: CRCGN016_MCF10A.WT.HP_24H:K06
dibutyltin diacetate 11.2 um perturbation at 24 h in MCF10A.WT.HP (Carcinogenome)
